Gene set: BRD-A25004090_erastin_HCC515_24.0_h_4.8_um
Species: Homo sapiens
Database: Harmonizome dataset LINCS L1000 CMAP Signatures of Differentially Expressed Genes for Small Molecules
Set type: small molecule perturbation
Association: gene-small molecule associations by differential expression of gene following small molecule perturbation
Measurement: gene expression by L1000 assay

Increased expression (23):
1060P11.3, AARS1, ASNS, CCN2, CTH, CXCL12, EIF4EBP1, ENPP1, FCN1, FGF13, GRB10, HMOX1, IGKV4-1, LTF, PCK2, PHGDH, PSAT1, PTPRO, PYCR1, SCGB2A2, SHMT2, SLC1A4, TSC22D3

Decreased expression (10):
- CARMIL1 (capping protein regulator and myosin 1 linker 1)
- TFRC (transferrin receptor)
- EFNB2 (ephrin B2)
- CSRP2 (cysteine and glycine rich protein 2)
- NUSAP1 (nucleolar and spindle associated protein 1)
- MAF (MAF bZIP transcription factor)
- AMIGO2 (adhesion molecule with Ig like domain 2)
- IGFBP3 (insulin like growth factor binding protein 3)
- ZWINT (ZW10 interacting kinetochore protein)
- RRM2 (ribonucleotide reductase regulatory subunit M2)
